# LIVF001-015

Organism: Homo sapiens
Source: Harmonizome dataset LINCS L1000 CMAP Chemical Perturbation Consensus Signatures
Set type: small molecule perturbation
Association: gene-small molecule associations by differential expression of gene following small molecule perturbation
Measurement: gene expression by L1000 assay

Increased expression (280):
CIAO3, COQ8A, RPP38, PSMB10, GPX2, SAC3D1, SORBS1, DECR2, MSRB1, GMFG, NAXD, POP7, IKBKB, HES1, ACSF2, HEBP2, CKMT2, VILL, MYOM1, NQO2, CTDSPL, IL22RA1, AIP, BOLA1, MANSC1,
HSPB7, PCCA, NHEJ1, CLIC5, ACP6, GALNS, TAF5L, ERAP1, NTHL1, RAG1, LMOD1, DES, OTOR, PAFAH2, HAT1, GBP2, GLB1L2, CARS2, ATG16L1, CHST4, ARHGAP12, FERMT1, NR0B1, MMP1, TUBAL3,
AZGP1, MYOZ3, ATP1B3, APOM, FANCE, AKR1C3, SH3TC1, SCO2, RNF25, SLC19A3, ICAM3, CYP17A1, UBE2D4, CDC123, POU4F1, SYNM, EPS8L3, EFNA4, SLC11A1, CYP11B1, F3, CLCN7, NOX1, PREB, CYP21A2,
PAM16, PARD3, TFDP2, METTL18, FLAD1, NDUFB7, NQO1, MYOM2, GRHL2, BPHL, SCRG1, NAGPA, TUFM, DDC, RRAS, SMTN, PCLO, USP39, CLEC4E, GOLM1, KCNK3, ZNHIT1, THEMIS2, NALF2, CHRNA2,
POLE3, SKI, EFR3B, CDH17, HGD, WHR1, TRIM31, DCLRE1C, NAT1, SLN, FKBP2, ME1, NFATC3, SLC2A5, SLC61A1, MUC13, HPS6, BCL2L14, NOL12, WBP1L, GBP1, MYO1A, TRIM16, MYL2, ISG20,
TCL1B, SNRNP25, MRPL9, LY75, POF1B, TERF2, TWNK, DDX50, GUCY2C, BORA, GPA33, SART1, LRRC15, MMP28, CD52, CYB5R2, ART3, AKR1B10, MRPL11, CYRIB, TRIM14, DAP3, FAM90A1, MMP13, AXIN1,
RPS5, TCAP, ARFGEF2, RHBDF2, HLA-E, E4F1, GFI1, KLHL27, ZNF593, SPATA2, ALOX5, TPD52, METTL13, SLC29A3, RBPJL, ACTL8, CLC, RIPK1, PTCD1, ASCC1, HKDC1, MYCNOS, YWHAB, TINAGL1, LUC7L,
TLR5, INTS13, MC2R, SERPINB5, RNF186, SLC26A2, TMC5, FAM174C, PLEK2, CELP, ITGBL1, NSD3, SH2D2A, LPCAT3, HDHD3, ZNF263, RAB20, INTS7, GPR153, SS18L2, GTF3A, CP, NDUFB8, SYNDIG1, NAAA,
B3GNT3, SERPINA3, GEMIN4, SLC26A4, MAP2, HMGN4, DDX27, KRCC1, JAG1, LAMB3, ELOB, FNTA, SLC25A28, ESRRG, PTRH2, EFNB1, MYH7, SH3BGRL, ACYP2, FGFR4, IFI30, ITGAE, HIGD2A, DLEU1, DUSP13B,
FUT3, CRLF3, TIMM23, COPS5, CES1, AHCY, PLAG1, SCNM1, TERT, GCHFR, MRPL16, GFRA4, PAK1IP1, RNF115, LPAR2, NUDT2, FABP1, ATP5MC1, ITPK1, TNNT1, CASQ1, MFAP5, CCDC91, NDST4, FHIT,
SLC29A2, BLNK, NKX3-1, ALDH3B2, TCF4, POLR2H, FHL1, PAH, MX2, IL15RA, CIAO1, SGF29, SLC16A5, ATG10, AOC3, ASPN, NME4, SMARCAL1, RAB29, UBE2V1, ARL14, TRPM4, FDPS, TPM2, MTPAP,
SLC7A7, PLEKHG6, DNAAF5, NRTN, IFNA7

Decreased expression (279):
CDC20, PSIP1, TSPAN4, MACF1, RNF167, IFITM3, IFITM2, TIAM1, MAMLD1, PTGER2, CLSTN2, NFE2L2, AMMECR1, RRAS2, CACNA1G, GRAMD4, MPDZ, TCTN1, PCNX4, SZT2, MNAT1, STX16, SPATS2L, XPO1, FCER2,
G3BP1, KPNA2, BACE2, STRN3, AP2B1, CXCR4, SMURF2, ITFG1, DUSP10, PMPCA, CORO1C, TRAF1, ZNF614, HNRNPU, PPIEL, ZNF204P, TAB2, CD101, RNGTT, KHDRBS1, ZMPSTE24, IGFBP7, ZNF529, ZNF667, WASF1,
DOCK10, B3GALNT1, TNFRSF21, NEK9, TLK2, CHMP6, CARD9, ABHD6, GATM, TUBB2A, ADAMTS3, TRHDE, ROR1, LNPEP, OXA1L, MCTP2, MDFIC, SHOX2, CROCCP3, GOLGA8H, RASGRF1, HNRNPC, DOP1A, ZNF132, CITED2,
GCK, SLC16A3, PBX2P1, MORF4L2, GFI1B, RFTN1, SESN1, ELOVL1, ASPA, SUPT16H, MICA, JUN, ATP8A1, OTUD4, PRPF39, PRSS1, HSPA8, AGRN, CHGB, ZNF442, TOMM20, USP34, FYCO1, SLC6A13, ZBTB10,
MON2, HERC1, RDH8, TSNAXIP1, MTOR, GNAQ, BZW1, AKR7A2, HNRNPUL1, GRSF1, PLK2, GAPVD1, CCL22, HIP1, GUCA1A, CXADR, RIMS3, MOK, ZFAND3, PMP22, CAPZB, ACBD4, APOE, PCDHA5, VPS41,
SOBP, CSF2RA, REV3L, CYP7A1, SYNCRIP, TRIB2, HECW1, PREPL, BDKRB1, CEP170, TRPA1, R3HDM2, PRSS8, GTF2H2B, POLR2E, MOS, OGDHL, FAM149A, EXO5, PPFIA1, CRH, RUNX3, UXT, CT62, CREB5,
ITM2A, LAMC3, CELA3A, MCOLN3, SEPTIN7, SLC39A8, HNRNPH1, H3-3B, BACE1, RGS6, KCNA5, TTBK2, SEPTIN9, ETV3, VPS13A, DHRS2, GADD45A, CEP70, GCG, CRLF2, AURKC, HNRNPM, TJAP1, ZNF419, MBL1P,
MYLIP, RUNX2, NKX2-1, CCT4, PFKL, PPP6C, LOC202181, ZNF271P, NKX6-1, STXBP6, NKAPD1, ADNP2, TCFL5, PAXBP1, CRISP2, DLG1, GPR135, STRADA, GGT5, MYL7, MTMR2, SACS, DNMT3A, TNS2, TYMS,
PABPC4, CASP7, PRKACB, MTARC2, PNMA8A, SIM1, KLF7, MDN1, TUG1, PRC1, GCM1, DAAM2, TBR1, RAB7A, ACADL, DONSON, SERPINA6, TRPC1, RSPH6A, RANBP1, RHOBTB1, RAB22A, AFF3, PTBP2, SMR3B,
SNX19, NETO2, CCR7, CYLD, EGOT, MSN, NEO1, NPTN, DGKQ, DCLK1, YTHDC2, AHCYL1, ALDH8A1, CTRC, PACC1, BMP5, PRRC2C, KLF13, NARS1, CACNA2D3, CD180, AP4S1, C21orf91, KHK, ZNF227,
ATRX, CD81, C11orf16, STX17, SERBP1, SALL2, CSGALNACT1, RAB11FIP2, SMC6, FOXL2, RYBP, SPIB, PNMA2, CEP112, RBM14, ULK2, ZNF549, RALGAPA1, EML1, LGALS1, TCTA, HSD17B14, TOGARAM1, MLLT3, TEX41,
ZEB2, NUCKS1, CISH, ARMC9
